# CPC014 HCC515 6H-BRD-K05593511-10.0

Organism: Homo sapiens
Source: Enrichr library LINCS L1000 Chem Pert
Set type: genes differentially expressed after treatment with a drug or compound
Resource: https://clue.io/

Up-regulated or higher (48):
ABCC3, ABCE1, ACBD3, AIMP2, ALDH9A1, ALDOA, AMT, AMZ2, ARFRP1, ARHGDIA, ASPH, ASXL2, ATP2B2, BBS4, C6orf47, CCDC92, CCHCR1, CCL5, CCNH, CD8B, CELF3, CLEC1B, CLEC2B, CPSF7, CRB1,
DNAI2, DNMT1, DPT, DUSP7, IFNA2, IL16, IPO9, KCNK5, LOC220594, MALT1, MDN1, NCK2, NMT1, OLFML2B, PKLR, RFPL2, SLC30A10, SLCO5A1, SOD2, SOX11, SPEN, SRC, TMCO1

Down-regulated or lower (65):
AAGAB, ABHD6, ADCY9, ADRB2, AGK, AGL, ALDH3A2, ANXA11, APEH, APOA1, ARHGAP19, ARHGAP22, ARHGEF18, ASMT, ATG12, ATP2C1, ATP6V1D, BCAT1, BICC1, BTF3P11, C10orf95, C1D, CACNA1I, CCR1, CDC14B,
CLCNKB, CLIP1, COCH, CRCT1, CTTN, DDX19A, DGAT1, DICER1, DMWD, EIF2D, ELN, ENPP1, EPHA3, EPOR, ERG28, GNA15, INTS9, ITPR1, JADE2, LDLRAP1, MACROH2A2, MBD1, MRM1, NCR1, NFE2L2,
PPIE, PRDX3, PRKCQ, PRNP, PSMA2, PTPRC, RRP12, SARDH, SMG7-AS1, SYDE1, UBR5, XK, ZNF821, ZNF83, ZNF862
